Gene list: Mineralizing Idg-Sw3 Cultures Characteristics GSE61351 1
Species: Mus musculus
Database: Enrichr library RNAseq Automatic GEO Signatures Mouse
Study: GSE61351
Set type: genes differentially expressed between conditions of a GEO RNA-seq study

Up-regulated or higher (250):
Acsl4 Adam9 Adamts4 Adamts5 Adamtsl4 ADSS Aebp1 Ahr Aldh3a1 Angptl2 Angptl4 Ank3 Anpep Anxa8 Arhgdib Arhgef40 Arl4c Arrb1 Aspg B3galt2 B4galt1 Bcl3 Bhlhe40 Bhlhe41 C1qtnf6
Cbr2 Ccl7 Ccn5 Cebpd Clic1 Clmp Cmip Cnn3 Col5a3 Cpt1a Crlf1 Csgalnact1 Csrp1 Csrp2 Cyp1b1 Dbn1 Dbnl Ddit4 Dennd2b Dock7 Dpysl3 Draxin Ecm1 Edil3 Efnb2
Emb Emilin2 Enpp2 Epb41l3 Eps8 Errfi1 Esd Ext1 F13a1 Fads3 Fam20a Fbln2 Fbn1 Flnc Flrt2 Fosl1 Fosl2 Foxp1 Frmd6 Fstl1 Fth1 Fzd1 Gas1 Gcnt2 Ggta1
Gja1 Glce Gli3 Glipr2 Grem1 Gsto1 Gtpbp4 Gzmc Gzmd Gzme Has2 Hbegf Hdac4 Hhipl1 Hk2 Hsph1 Hycc1 Ice1 Ier3 Ier5 Ier5l Ifitm3 Igfbp5 Igsf10 Il13ra1
Il1rl1 Il4ra Il6st Inf2 Inhba Ipo5 Irf2bpl Itga11 Itga5 Itgb8 Jun Junb Elk3 Kcnj2 Ksr1 Lamb1 Lgr6 Lima1 Loxl2 Lrrc15 Lrrc32 Lsp1 Ly6a Map4k4 Marcksl1
Masp1 Mcl1 Mcpt8 Mex3a Micall1 Midn Mmp2 Ncam1 Nek6 Net1 Nfatc4 Nfe2l2 Niban2 Nr1d1 Nrg1 Nudt4 Nxn Osbpl9 Osmr Pabpc1 Pappa Parp8 Parvb Pde3b Pde4b
Pde4d Pde8a Pdlim7 Pdpn Pdzrn3 Pitpnc1 Pak1 Plat Plau Plaur Plcb1 Plekha2 Plod2 Plpp3 Plxna2 Pmepa1 Polm Prg4 Prmt2ip Prrx2 Ptbp3 Ptges Ptgfr Pxylp1 Rab23
Rcan1 Rdh10 Rgs2 Rin2 Ripk3 Rnf122 Rnf149 Rnf19b RP24-560O24.2 Rtn4 S1pr1 Sav1 Sbno2 Sdc1 Sdc4 Sema3c Serpinb2 Serpine1 Sfrp4 Sgk1 Sipa1l1 Slc16a1 Slc1a3 Slc1a4 Slc29a1
Slpi Smim3 Smoc2 Snai1 Soat1 Socs3 Sod3 Xdh Sox4 Spon1 Spsb1 Stard3nl Steap1 Steap2 Sulf1 Tagln2 Tbx3 Tgfbi Tgif1 Tgm2 Thsd7a Timp1 Timp3 Tjp1 Tm4sf1
Tnfaip6 Tnfrsf12a Tnfrsf1a Tnfrsf21 Tnfsf11 Tpm4 Tpr Tsc22d1 Ttc39b Tubb2a Txn1 Uck2 Ugcg Vcan Vdr Vim Wee1 Wnt4 Wnt5a Zbtb38 Zcchc24 Zeb1 Zfp462 Zfp52 Zyx

Down-regulated or lower (250):
1700066M21Rik, 2310022B05Rik, Ace, Actn3, Adgrd1, Afap1l2, Ammecr1, Ano1, Antxr2, Ap1s2, Ap3m1, Appl2, Arhgap24, Arhgef6, Arnt2, Asrgl1, Bambi, Bcar3, Bglap, Bglap2, Bglap3, Bmp3, Bmp4, Btla, Ca12,
Ca3, Cacna1h, Cacnb3, Cadm1, Calm2, Carmil1, Ccdc194, Ccdc80, Ccpg1, Cd109, Cd200, Cd2ap, Cdo1, Cemip, Cercam, Cfh, Cgref1, Chst15, Chsy1, Ckap4, Ckb, Clec11a, Col11a2, Col13a1, Col1a1,
Col1a2, Col22a1, Col24a1, Col8a1, Col8a2, Cp, Cped1, Creb3l1, Crtap, Cryab, Cspg4, Cyfip2, Dag1, Dcn, Ddit4l, Dhcr24, Dlx3, Dmp1, Dmpk, Dock9, Dtna, Dysf, Eeig1, Ell2, Elmo1,
Enc1, Enpp5, Entpd3, Epb41l2, Fabp5, Fam78b, Farp2, Fat1, Fgd3, Fgf1, Fgfr2, Fgfr3, Fkbp10, Fkbp7, Foxo1, Frzb, Fxyd1, Fzd5, Fzd8, Gas6, Gbp9, Gcnt1, Gpc1, Gprin3, Gpx8,
Gsn, Gucy1a1, Hdac5, Hip1, Hmgcs1, Homer2, Hpgd, Hspb7, Dap, Ibsp, Idh1, Inpp5a, Insc, Insig1, Insig2, Islr, Itga10, Jam2, Kank1, Kazald1, Kcnk1, Kcnk6, Kctd12, Klf4, Lamb2,
Lbh, Lfng, Lgalsl, LHFP, Lifr, Lipc, Loxl4, Lrp4, Lrrc1, Ltbp1, Lum, Mamdc2, Man2b2, Map3k5, Mapre2, Marchf8, Mbnl1, Mef2a, Mef2c, Megf9, Mepe, Metrnl, Mgll, Mical3, Mlip,
Mme, Msmo1, Mtss2, Mxd4, Mylip, Mylk, Myo1b, Myo1d, Ndnf, Ndrg1, Ndrg4, Nrp2, Nsdhl, Nuak1, Id3, P4ha1, Panx3, Pappa2, Papss2, Pcdh10, Pcdh18, Pcsk6, Pde4dip, Pdgfa, Pdgfrl,
Pdzd2, Phex, Phospho1, Pi15, Pik3ip1, Plcd1, Plekhh2, Plxnb1, Ppip5k1, Ppp1r3b, Prcp, Prex1, Prss35, Ptgis, Pth1r, Ptpn4, Ptprz1, Tns1, Rab11fip4, Ramp1, Rapgef4, Raph1, Rcan2, Rcor2, Rerg,
Rgs3, Rnf144b, Rspo2, Satb2, Sc5d, Sec23a, Sema3b, Sema4d, Serp1, Sgca, Sgms2, Shox2, Slc13a5, Slc22a23, Slc2a13, Slc36a1, Slc36a2, Slc6a6, Slc7a2, Slc8a3, Smox, Smpd3, Snta1, Snx30, Snx7,
Sorbs2, Sort1, Sp7, Specc1, Spns2, Sppl2a, Srgap3, Srpx2, St3gal1, Stc2, Susd2, Susd5, Synm, Tbx2, Tent5a, Thbs1, Tmem117, Tmem119, Tmem229b, Tspan6, Uaca, Unc5b, Vldlr, Zbtb7c, Zfp862-ps
